Organism: Homo sapiens
Source: Enrichr library RummaGEO DrugPerturbations 2025
Set type: genes differentially expressed after treatment with a drug or compound
Resource: https://rummageo.com/

Up-regulated or higher (495):
ARC, MGAT4A, CR2, CHRM4, FOXD3, SOWAHA, TEX14, EVPLL, FOXR1, HCK, CHST8, DNAAF1, NETO1, WNT8A, H2BC4, FAM229A, ARMS2, JSRP1, WHAMM, KCNIP3, FHDC1, TAFA3, NPR1, CABYR, MEFV,
SPAM1, CHRD, RGMA, FYB1, PSMB11, TFCP2L1, ZAR1L, SLC4A11, BICDL1, SOX11, NR5A1, FGFR3, THEMIS, AKR1C1, GRHL1, CEP170B, STKLD1, H3C7, ZDHHC14, SYN2, MCIDAS, H4C15, PPM1J, EPOP, RND1,
BAHD1, IFI27, PAQR9, CFB, SERPINE3, ANXA2R, KCNJ1, CCNO, SALL3, GALNT3, KCTD13, GNAL, THPO, ZSCAN10, ITIH2, SEMA4A, SLC30A1, LEAP2, SLC16A6, TMEM253, JAKMIP3, KIAA0040, RGS20, NCR3, DLL4,
RASGRF2, FBXW7, TSGA10, HELB, KLKB1, PGR, DCST2, PGBD5, NUTM2B, ST8SIA5, CEP164, C2CD2, CYP7A1, HELZ, HCAR3, PLEKHO2, CHRNA3, PNKD, ELAPOR1, ZBTB32, ST6GALNAC2, RGS16, PMAIP1, IGSF22, CHCHD7,
LTA, HAPLN3, WNT9A, VSIG10, MYBL1, GPR32, FGR, PATE1, SBSN, SLC26A8, NR0B1, CDYL2, LBX2, FOXE1, GOLGA7B, BEAN1, GPR25, QRICH2, CNIH3, TNFRSF10A, STIM1, MCOLN3, RUMY4, ERVMER34-1, MLXIPL,
FA2H, EPB41L4B, C17orf67, LIN28B, TAPBPL, TDRD10, HR, CATSPERD, CTSV, LRRC56, IRF3, SDC1, KCNH3, NETO2, ADGRG2, LETM2, RHBDL3, EAF1, WNT3, ATP13A4, GSX2, LORICRIN, CDNF, IRF1, LHX1,
DDB2, ANKRD13B, NSUN6, H2BC5, POLR2A, FOXL1, USP17L15, H2BC12, NEK8, PIGW, GOLGA6B, RUMY1, ARHGEF6, SHE, RGSL1, TNXB, TCF24, BAZ1A, RBBP8NL, ACLY, OR2K2, TP73, NWD2, EPHA4, TXNDC16,
TGFA, RASGEF1B, MED12L, SLC9A1, YTHDF3, SCML1, SATB2, GSTCD, NOPCHAP1, DGKE, TRIM7, ADGRF3, KCNJ10, ERVV-1, CREBRF, IRF8, TEX46, NLRP12, AOX1, TNFRSF10C, MIER3, DNHD1, FAM187A, GSC2, ADCY10,
RAET1G, SLC25A47, EPHA2, KBTBD8, ATOH7, KDSR, HCN3, TLCD1, EXOC3L2, LBHD2, NTN1, GPR150, CSRNP2, PEX5L, PSMC3IP, ITGAM, BATF3, NDRG1, KDM7A, SALL1, TPRX1, HCAR2, C13orf42, SLC6A13, SLC26A3,
VDR, TNFRSF10B, MTRR, NKX1-2, LBHD1, AQP3, RUNX3, TTC21A, BCL6, ATOSA, THEM5, IL17RB, PTCH2, GAD1, H2BC15, FOXF2, SLC10A6, RHCE, FUT3, PIWIL2, POLR1D, INSYN1, CA8, ZC3H12A, PPY,
ZNF536, DOK2, ADAM15, MYT1, DPEP3, PDE10A, PHLDA2, L3MBTL3, MDGA1, PANX3, DNAI4, ZYG11A, VSX2, TCERG1L, APLN, ACVR1C, BEST4, SHISA2, RASL11A, ALDOB, EPB41L2, OVGP1, NKX2-4, ATRIP, MMD2,
OR6B2, A4GNT, NXF1, MRLN, SCN4B, KLF5, ZC3HAV1, EOMES, INSYN2A, KLF10, UBE3B, OVOL2, OLIG1, MASTL, ICOSLG, MAP3K19, CDH24, CCNP, HLA-E, METTL21C, PCDH10, FOSL1, SEPTIN4, GLS2, TRIM73,
KCNC4, MICB, CRTAC1, BMAL1, TIGD3, MGAM2, KLLN, CCNL1, SLC22A4, AP5M1, SLC25A18, HIGD2B, ANKHD1-EIF4EBP3, PANK2, EPB41L5, CCDC62, MYO1A, HAP1, HES3, ARX, PLEK, DNAI3, WHRN, TMEM202, ALDH1A3,
SPRED3, C12orf60, MKX, RGMB, ZCCHC12, FASN, DPYSL4, CCDC116, RUMY2, IRF4, MTCL1, TFAP2C, HLA-DMB, ACER2, MERTK, CHST11, PKLR, PLK3, SFXN5, NAMPT, ZNF425, POU3F1, H2AJ, RGS17, FLG,
TMC4, SSX4, C1orf162, GALR2, CEL, XPC, EN2, DAO, NKX6-1, EXOC3L1, OPRD1, ABHD15, GCH1, H1-4, SPHK1, HEXIM1, UGT8, C2CD4A, CATSPERG, CCNE2, GPR179, CDC14A, HAS3, YIPF7, MYCL,
SH2D5, AOC2, BARX1, CCNYL1, RECQL, SFTPC, RUMY3, C2orf42, H2AC11, GCNT4, ABTB3, DHRS11, CNNM2, ERO1B, FGF4, GRK4, GGN, P2RX2, TRIM36, OTOS, PDGFB, ACHE, AMIGO3, POU4F1, KICS2,
CD247, FZD5, TENT5C, FAM187B, FOXA2, CHAMP1, SHBG, FAM120C, RNF151, WNK3, BPIFC, SLC9A5, RELL2, H2AC21, PIK3AP1, SDCBP2, ZBTB11, FLCN, CABP1, SLC37A1, ZNF296, FDXR, HELT, MUC4, GJD3,
TBC1D2, SLFN5, SLC35G2, SGTB, CEP120, OVOL1, HNRNPC, LTB4R, RORB, PKD2L1, PRR30, SIX4, TRIM71, NTF3, HECA, HIP1R, BNIP5, ICAM1, CES3, MAP3K21, STAB1, NPPC, COL20A1, ACAD11, CEBPA,
INCA1, CSTF3, NHLH2, PPP2R2C, H2AC4, LRATD1, C7orf57, RFX3, NKPD1, SPINT1, H2BC26, CFAP43, PPM1E, PATL2, TAC3, ADCY8, DNAH10, ASB5, UCN2, RIC8B, GFPT2, NKX3-2, NRIP3, SNAI1, SLC43A2,
KLRG2, JCHAIN, DNAH12, SEC14L2, BMP8B, MFAP3L, KCNG3, BMP8A, EFHB, ACOXL, B4GALT6, SLC6A12, SERINC5, CD27, H1-6, MFSD2A, H3C13, GIMD1, H1-1, PHETA1

Down-regulated or lower (984):
MCRS1, LMF1, FITM1, DYNC2LI1, ST6GALNAC5, TMEM184B, OBSL1, SRSF2, LARS1, COG2, KCTD16, AGL, ALKBH8, GOLPH3L, NAP1L5, FSD1, NIPSNAP2, OSBPL5, C1RL, PKNOX2, PDGFD, MTA1, SMG9, ZDHHC4, EEF1AKMT2,
RACK1, FTSJ1, PHLDB2, ALDH18A1, RPL39L, MAD2L1, HMGN1, ZSWIM9, PIK3R2, ZNHIT6, TEN1, ZNF713, SMARCA4, FAM114A1, MIA3, RAB1B, PROSER3, DHX40, RPE65, SLC35H1, CC2D2A, PXMP2, ZBTB17, PARP2, MIS18A,
ANXA6, UBXN10, SLC2A4RG, YEATS4, KIF4A, RBPMS, TBC1D22A, HSD17B4, RSPO3, ELP6, DGLUCY, MMP15, TAF9B, PRPF19, DMAP1, RORA, SLC39A13, CUL9, SV2A, RAB43, PBK, B4GALT4, TSEN2, KCNIP4, IKBKE,
AP2A2, GTF2H2C_2, ZKSCAN7, SNX24, ACTC1, ASCC2, TMEM179, NDRG3, ZSCAN9, RLIG1, FZD2, TDG, CDIN1, TMEM88, PTGIS, PCDH20, RBM4B, KCNE4, NBPF3, RMP64, SLC28A3, SAYSD1, TRAPPC5, NEBL, KLHL9,
SKIC8, DDX19B, VPS29, KCNK6, GSPT2, APPL2, TRIM6-TRIM34, ZNF146, ZNF853, ERCC1, ZNF280D, RSAD1, VPS16, LMOD1, ARMCX2, LDB2, GPER1, FBXO16, ARAF, TUBE1, WIPI1, TROAP, HMGXB4, DUSP12, GTPBP2,
DPH7, NECAP1, NDFIP1, DSN1, ASB13, FARSB, PBRM1, SCAF11, BRD9, SPNS1, SLC44A1, TADA3, NLE1, CSTF2, ZNF624, GARS1, ARMC6, LMNB2, BCKDK, WNT5A, GJA3, CCDC9B, BMS1, RBM38, TMEM25,
PLP2, PTK2, MAP3K13, C8orf82, MOCS2, TUBA1B, DUS3L, PARPBP, ZC3H11A, SLC25A46, QDPR, COIL, SNAPIN, MOB3A, PYCR1, ARMH3, IFT88, SIPA1, THRA, HIF3A, TMEM126A, MRRF, TMEM119, CEP83, LMTK3,
COPG1, CEP192, PSMD5, ZSCAN18, ZBTB12, SGPL1, GPR180, ZNF354C, LRRC49, SNX1, UNC5B, TUBB, DENND5B, DBN1, CCDC107, DNAJC18, BEND5, ZBTB47, ZNF22, LRRC75B, NEURL4, VPS36, RASL12, FBXL5, TCF19,
PARP3, CENPE, CEP295, NRM, CDC27, SKIC3, TOMM5, DCAF16, FPGT-TNNI3K, CDC16, FHIP2A, DENND6A, PYROXD1, RPP14, GPR183, POPDC2, FECH, FIBP, EXD2, DPF1, NEIL3, COMMD2, TGFB1I1, MAP9, TMEM250,
KIFBP, HDDC2, CDK5RAP2, ARHGEF40, TEAD2, THEM4, RPGRIP1L, TP53TG3F, KCTD21, ZNF444, H2AX, POLI, VPS50, TRAF7, SMIM10, DYNC2I2, SPATA20, ZNF579, GPX8, TSLIG3B, C19orf12, HJURP, NBAS, RBM18, GTF3A,
KCTD17, ZNF512, MANBAL, HNRNPD, CGNL1, TRO, CCDC120, ICMT, ZNF839, ACTG1, ZMYM3, ZNF346, POLD1, L3MBTL2, NRSN2, TRMU, TPCN2, SLC4A3, NSMCE4A, TRIM33, ENPP4, RAD23A, ENOX1, FBLIM1, PPIL2,
PRELID2, CPLANE2, CARD8, ATF4, KCTD20, USP14, THUMPD2, FIBIN, CCDC102A, FLOT2, STYXL2, SASS6, NAP1L2, SCAP, DHX15, KRT18, PXMP4, INSYN2B, TMEM204, ANKRD63, SNAP47, FRMD5, NEK3, SPEG, RBFA,
ZNF285, RGN, GTF2IRD1, IFT172, TRAIP, RAD51D, TGFBR2, NAA40, AFG3L2, RRAGB, GMPPA, GPR162, ARHGEF10L, SPC24, SMIM8, TRIB3, C19orf44, PEMT, PTGES2, SEMA6D, BUB1B, IRAK1BP1, RAD51, MVK, TPX2,
CCT2, JRK, SMIM10L1, FERRY3, ACOX3, BRD4, TRIP6, BMP5, ZMAT4, PUM3, WDR13, CCDC160, THOP1, PCMTD2, RCSD1, ADRB3, LSM2, KCNQ5, CENPM, PLSCR3, SYDE1, ZMYM4, TCERG1, SEC24D, MRPL9,
ZNF260, SKA3, CKLF, IL17RC, PGLS, FADS2, ZNF606, NUBP2, TRPC4, ZNF639, BMPR1A, MTCH2, ARHGAP28, HSD17B11, MRPS34, FBXL22, MOG, GLP2R, ARFIP2, ARMC9, MEIS2, KIF18B, MRPL16, HNRNPR, DNAJC17,
SLC25A12, DPH6, TIPE1, TOP2B, EEF1E1, HDAC8, ENG, CENPVL3, HMGCLL1, ZNF133, USP25, DOCK2, FANCG, BNIP1, CCDC74B, CLPB, EHMT1, SAR1B, XPOT, ASPSCR1, HSPA9, IFRD2, MRPL3, AP1M1, MSH3,
USP21, KRI1, CHLSN, PRPF40B, TOM1L1, CENPF, KIF18A, ATG10, RABGGTB, ARMCX1, NUDT12, KXD1, ADPRHL1, ABHD10, ZNF512B, PROSER2, TMEM135, ACOX2, MELK, FGF7, ARAP1, DRG2, EPRS1, ITGB1BP2, ZNF70,
PARP1, CDK4, INF2, TRIM51G, LMCD1, TCEA3, PNMA1, PCDHB7, SCN2B, R3HCC1, FAM114A2, ZZZ3, CTDSP1, C17orf113, PNMA8A, DUS1L, ZSCAN12, RAPGEF3, SRBD1, POT1, EFHC2, HNRNPA1L3, SETDB1, C2orf68, TAB1,
CRBN, TRAPPC12, NSUN5, HEYL, NCKAP1, MSS51, TSEN15, MVB12A, EIF4EBP1, MTSS1, PRR36, CEP41, SNX17, DIPK1B, SYMPK, CEP135, PUS3, BRD7, XPO4, FBXO17, ZNF605, PSMD9, AKAP7, SCMH1, CPPED1,
ZDHHC12, POLM, DNAJC15, GPATCH11, KDELR3, U2AF1, FGF18, PAXX, ERBB2, UBE2C, MOCS1, GTF3C3, NEURL1B, RPP30, SYNGR1, SRSF3, MTHFSD, SEPTIN5, PBX2, NOL7, TTC27, PRNP, MIS18BP1, SSBP4, MRPL30,
GLYCTK, GTF2H5, ANXA7, KLHL27, SAXO6, ANAPC7, BTBD6, CAND2, MANEA, IFT56, EIF3M, ANXA3, DCAF8, CHTOP, RBSN, MKS1, SH3TC1, CNOT12, OPA3, MRGPRF, CALCRL, ABCE1, PMPCB, LDAH, RASA3,
KCNMB1, UNC45B, APEH, LRRC55, MLST8, ACSF3, ZCCHC9, SLC8A1, LRP12, EXOG, SRSF1, RNF187, THEM6, ZNF358, GPR20, RPUSD3, KAT8, PKP2, DET1, CHST10, CPSF6, RFC3, PIGO, DTD1, PRRC1,
PIK3C3, FAM241B, CEP131, NOSTRIN, RAB36, COPS7A, TNIP2, TTC38, SPC25, DNMT1, PRKAR1B, EXTL1, PLEKHM2, ADM2, VEZT, CCNJL, GIMAP5, CCDC74A, PKN1, GPSM1, MYH6, NDC80, AURKB, TSLIG3A, IFT38,
OR2A1, ZNF529, CHCHD6, SUCNR1, SPART, JPT2, GCNT2, ZNF45, ESD, SPOP, BTN2A2, THOC2, NOB1, WDR18, CCNB2, LIMS2, PDE6B, DHX30, ZNF391, CSE1L, SLC39A3, FPGT, NT5C, UFSP2, MRPS27,
RBMX, FZD1, FA2H, KCTD12, SMIM44, LXN, MAP4K2, MCM7, ORC5, DLC1, MAPK1IP1L, LDHD, NDUFS8, IBTK, UBE2K, PALLD, OXTR, TNS3, DDAH2, SSRP1, MCUR1, NELFCD, ARMCX5, GVQW3, NPHP1,
TRIB1, COMMD9, NCKIPSD, ICE2, MCAM, FLNB, PPOX, SLC20A2, OSGEP, RIOX2, MED16, NSUN4, CHN1, SMYD2, SMARCAD1, DTWD2, GMFB, CAPZB, TEX261, MMADHC, FXYD7, ZNF184, ZFP82, STX7, LYRM2,
PRPF39, RGS8, CMTR2, SPEF2, PRMT9, LMBR1, CMKLR1, SHMT2, YIF1B, SLC4A4, SNX21, HNRNPA3, PRIM1, ATPAF1, ZNF671, GRAMD4, RBBP9, SKA1, FRA10AC1, POPDC3, EXOSC8, PDK2, SRI, VAPB, SNX15,
MYG1, TMLHE, MGAT4C, PKIA, KLHDC7B, BASP1, GRINA, NXN, FAM151A, PABPC4L, TWF2, BIRC5, ZMYM1, KIF23, RFT1, ZNF212, LRRC14B, GNAI2, KLHDC8B, CLN3, DEPDC1, CCDC71, ASNS, CHMP6, CENPB,
MRPS10, PRPF38B, MED9, QPRT, DIRAS2, CLDN12, PCGF3, NOVA2, ZNF112, PHF19, IFT81, NIPSNAP1, VSTM2L, MEAK7, TMEM209, ABCD3, TRPC4AP, NONO, ZNF776, MMAB, NUDT9, MTERF4, ZNF286A, HUS1, ZNF76,
ZBBX, RANBP1, VPS37C, RBM12, ZSCAN20, AGPAT4, SORBS2, POLE2, XRCC1, ZNF140, BTBD2, ASB2, TRIM24, MYOCD, NKX2-5, JMJD4, PRKCZ, KLHDC9, PLCXD1, TICAM1, CHRM2, NCOA5, PRMT2, SLC4A2, LRFN3,
FXN, GNPDA2, RADIL, MAP7D3, MAP2K7, MRPL58, ARMCX5-GPRASP2, TTC8, SRSF4, MPPED2, KIF7, ARHGAP18, ARPIN-AP3S2, ZW10, PABIR1, NAGPA, RPS6KA4, ZBED8, SENP7, FRMD3, R3HDM4, NUF2, LRRN3, FRY, TMEM65,
GTF2H3, ADH5, IFNLR1, STK33, MAB21L2, TMED1, ZMYM6, CLINT1, MTA3, CYP2R1, CASD1, HEY2, PIK3C2B, UBXN11, ARL10, COX19, PDLIM4, MYBBP1A, MAPK12, WDR70, PIP4P2, MIOS, MICU3, CMKLR2, TAMM41,
SCRN2, EIPR1, POTEF, MED7, SEPTIN9, CCDC91, TRAPPC11, MAP2K6, GBGT1, DCTPP1, RERG, BBS2, ZBTB45, HDAC1, SUCLG2, B3GNT9, MYZAP, SLC25A43, SNRPD2, MBTPS2, ZNF784, EXOSC5, DCTN4, SNX12, CDT1,
DDX1, C22orf39, PKIB, PRICKLE1, ALDH16A1, FOXP1, ZNF71, ZSCAN16, MAP1B, CYB5A, NUMA1, DRD1, RBM28, MAPK3, ISOC2, ZNF74, SNAPC2, FBXL19, HNRNPDL, KIF14, ERI3, NOD1, DLGAP5, PAK4, AARS2,
HEMK2, TTLL1, GEMIN4, TAB2, VPS8, VCPKMT, CAVIN3, EDC3, VPS28, DENND1A, TRMT11, EXOSC2, SMIM20, CARM1, LETMD1, PTGIR, BCO2, USP4, TUBB2B, DIPK1A, ZNF583, SQLE, ZNF787, UBA7, PIGC,
CDC20, MTUS2, OGG1, PPCDC, TTC5, DHCR7, UQCC2, TRAM1L1, PFAS, TTK, KHDRBS1, SCAMP3, MPP3, MKKS, PAFAH1B3, SAAL1, NT5DC1, SLC5A1, RRP15, PAFAH1B1, ABRAXAS1, SMARCB1, AAR2, ZNF559, LRFN1,
SSBP1, NYNRIN, ZSCAN26, C14orf180, CDCA4, GPRIN3, USP30, HNRNPH1, ORC3, MYLK3, TMEM214, SEC13, EDF1, TOMM20, SAMM50, VPS72, ROGDI, ATIC, KLHL30, EPN3, CHML, SLC25A24, ARTN, RNF214, NMT1,
CENPI, DENND1B, RASSF4, TBC1D25, TBC1D19, KRTCAP2, ZNF282, LRRC10, AP5S1, IFT22, EHMT2, GNG5, SSR1, DNAJC19, TRIP4, ST3GAL4, ZFP1, RACGAP1, MYRF, EFNB3, PPIL1, HNRNPA1, DERL3, SYT3, PITPNB,
CEP55, C8orf88, LRRC4B, MATR3, EXOSC9, PWP1, ACACB, ZNF414, ARHGAP29, HACL2, GJA5, TMEM141, SRP72, CSRP1, TMEM177, TRAF5, PEX10, S1PR5, GTF2H2, CACFD1, TNS1, IMPACT, GINS2, MAPK8IP3, KIF11,
PPP5C, TRMT2B, SNAI2, VWA7, MARCHF7, SRRD, PRPH2, ZC3H7A, NCAPH

Set: GSE181517 0 V 1 DOXORUBICIN HUMAN
Study: GSE181517
